Set: Lapatinib ditosylate_Panc 03.27
Species: Homo sapiens
Database: Harmonizome dataset Tahoe Therapeutics Tahoe 100M Perturbation Atlas
Description: Lapatinib ditosylate perturbation in Panc 03.27 cell line (Tahoe Therapeutics)
Set type: drug perturbation
Association: gene-drug perturbation associations by differential expression of gene following drug perturbation
Measurement: gene expression by RNA-seq

Increased expression (100):
- SMAD3 (SMAD family member 3)
- ABTB2 (ankyrin repeat and BTB domain containing 2)
- PABPC1 (poly(A) binding protein cytoplasmic 1)
- SQSTM1 (sequestosome 1)
- ARRDC3 (arrestin domain containing 3)
- NAV2 (neuron navigator 2)
- TPT1 (tumor protein, translationally-controlled 1)
- HIVEP2 (HIVEP zinc finger 2)
- NDRG1 (N-myc downstream regulated 1)
- FAM107B (family with sequence similarity 107 member B)
- LDHA (lactate dehydrogenase A)
- FAM3C (FAM3 metabolism regulating signaling molecule C)
- HNRNPA1 (heterogeneous nuclear ribonucleoprotein A1)
- MYO6 (myosin VI)
- ARHGEF28 (Rho guanine nucleotide exchange factor 28)
- ATF3 (activating transcription factor 3)
- DSCAM (DS cell adhesion molecule)
- EEF1A1 (eukaryotic translation elongation factor 1 alpha 1)
- IRS2 (insulin receptor substrate 2)
- FMNL2 (formin like 2)
- HSP90AB1 (heat shock protein 90 alpha family class B member 1)
- EEF2 (eukaryotic translation elongation factor 2)
- LAMB3 (laminin subunit beta 3)
- TSC22D2 (TSC22 domain family member 2)
- OGA (O-GlcNAcase)
- ERO1A (endoplasmic reticulum oxidoreductase 1 alpha)
- RYBP (RING1 and YY1 binding protein)
- EIF4A2 (eukaryotic translation initiation factor 4A2)
- TRIO (trio Rho guanine nucleotide exchange factor)
- FHIP1A (FHF complex subunit HOOK interacting protein 1A)
- HSPA5 (heat shock protein family A (Hsp70) member 5)
- KDM3A (lysine demethylase 3A)
- CRIM1 (cysteine rich transmembrane BMP regulator 1)
- KRT17 (keratin 17)
- IFRD1 (interferon related developmental regulator 1)
- BHLHE40 (basic helix-loop-helix family member e40)
- POLR2A (RNA polymerase II subunit A)
- HSPA8 (heat shock protein family A (Hsp70) member 8)
- TACSTD2 (tumor associated calcium signal transducer 2)
- CD47 (CD47 molecule)
- SHB (SH2 domain containing adaptor protein B)
- ARHGAP26 (Rho GTPase activating protein 26)
- IGF2BP2 (insulin like growth factor 2 mRNA binding protein 2)
- UBE2H (ubiquitin conjugating enzyme E2 H)
- ANKRD33B (ankyrin repeat domain 33B)
- AKT3 (AKT serine/threonine kinase 3)
- HNRNPH1 (heterogeneous nuclear ribonucleoprotein H1)
- NAMPT (nicotinamide phosphoribosyltransferase)
- NEDD4L (NEDD4 like E3 ubiquitin protein ligase)
- NCEH1 (neutral cholesterol ester hydrolase 1)
- ZNF292 (zinc finger protein 292)
- NEDD9 (neural precursor cell expressed, developmentally down-regulated 9)
- DDX3X (DEAD-box helicase 3 X-linked)
- BRD2 (bromodomain containing 2)
- SPTAN1 (spectrin alpha, non-erythrocytic 1)
- NCKAP1 (NCK associated protein 1)
- GAPDH (glyceraldehyde-3-phosphate dehydrogenase)
- ELF2 (E74 like ETS transcription factor 2)
- HLA-B (major histocompatibility complex, class I, B)
- BACE2 (beta-secretase 2)
- EEF1G (eukaryotic translation elongation factor 1 gamma)
- KLF6 (KLF transcription factor 6)
- KLHL24 (kelch like family member 24)
- TFRC (transferrin receptor)
- RLF (RLF zinc finger)
- CANX (calnexin)
- NIPBL (NIPBL cohesin loading factor)
- MYO5B (myosin VB)
- APP (amyloid beta precursor protein)
- HUWE1 (HECT, UBA and WWE domain containing E3 ubiquitin protein ligase 1)
- NUFIP2 (nuclear FMR1 interacting protein 2)
- AFDN (afadin, adherens junction formation factor)
- SIK3 (SIK family kinase 3)
- ARIH1 (ariadne RBR E3 ubiquitin protein ligase 1)
- DDIT4 (DNA damage inducible transcript 4)
- NFKBIZ (NFKB inhibitor zeta)
- PIK3CA (phosphatidylinositol-4,5-bisphosphate 3-kinase catalytic subunit alpha)
- UBXN7 (UBX domain protein 7)
- MICAL3 (microtubule associated monooxygenase, calponin and LIM domain containing 3)
- LRRC23 (leucine rich repeat containing 23)
- CEMIP2 (cell migration inducing hyaluronidase 2)
- NR3C1 (nuclear receptor subfamily 3 group C member 1)
- SPTBN1 (spectrin beta, non-erythrocytic 1)
- ARHGEF12 (Rho guanine nucleotide exchange factor 12)
- FOXO1 (forkhead box O1)
- H2AC6 (H2A clustered histone 6)
- BACH2 (BACH transcriptional regulator 2)
- EIF1 (eukaryotic translation initiation factor 1)
- GPHN (gephyrin)
- MYH9 (myosin heavy chain 9)
- DYRK1A (dual specificity tyrosine phosphorylation regulated kinase 1A)
- SEMA4B (semaphorin 4B)
- RPL13A (ribosomal protein L13a)
- EMP1 (epithelial membrane protein 1)
- SPAG9 (sperm associated antigen 9)
- UST (uronyl 2-sulfotransferase)
- CFB (complement factor B)
- G0S2 (G0/G1 switch 2)
- RPS3 (ribosomal protein S3)
- PCLO (piccolo presynaptic cytomatrix protein)

Decreased expression (100):
- LAMA4 (laminin subunit alpha 4)
- LMO7 (LIM domain 7)
- F3 (coagulation factor III, tissue factor)
- PTMA (prothymosin alpha)
- FN1 (fibronectin 1)
- TMSB10 (thymosin beta 10)
- IGFBP3 (insulin like growth factor binding protein 3)
- FUT8 (fucosyltransferase 8)
- MAML2 (mastermind like transcriptional coactivator 2)
- PARP14 (poly(ADP-ribose) polymerase family member 14)
- ASPH (aspartate beta-hydroxylase)
- TPM4 (tropomyosin 4)
- SERPINB1 (serpin family B member 1)
- ITGB1 (integrin subunit beta 1)
- ZBTB20 (zinc finger and BTB domain containing 20)
- RPS6 (ribosomal protein S6)
- IFI27 (interferon alpha inducible protein 27)
- HERC4 (HECT and RLD domain containing E3 ubiquitin protein ligase 4)
- YWHAZ (tyrosine 3-monooxygenase/tryptophan 5-monooxygenase activation protein zeta)
- C6orf132 (chromosome 6 open reading frame 132)
- EHBP1 (EH domain binding protein 1)
- CD44 (CD44 molecule (IN blood group))
- DLG1 (discs large MAGUK scaffold protein 1)
- SYT14 (synaptotagmin 14)
- ITGA2 (integrin subunit alpha 2)
- DSG2 (desmoglein 2)
- HMGA2 (high mobility group AT-hook 2)
- MUC4 (mucin 4, cell surface associated)
- LY6E (lymphocyte antigen 6 family member E)
- KRT19 (keratin 19)
- CD2AP (CD2 associated protein)
- SACK1A (scaffolding CK1 anchoring protein A)
- OSMR (oncostatin M receptor)
- RAD51B (RAD51 paralog B)
- ITGA6 (integrin subunit alpha 6)
- SULF2 (sulfatase 2)
- RNF213 (ring finger protein 213)
- TMSB4X (thymosin beta 4 X-linked)
- MX2 (MX dynamin like GTPase 2)
- VCL (vinculin)
- PLEKHA5 (pleckstrin homology domain containing A5)
- RIGI (RNA sensor RIG-I)
- RPS19 (ribosomal protein S19)
- FTL (ferritin light chain)
- WFDC2 (WAP four-disulfide core domain 2)
- RRBP1 (ribosome binding protein 1)
- RCOR1 (REST corepressor 1)
- INPP4B (inositol polyphosphate-4-phosphatase type II B)
- STAT1 (signal transducer and activator of transcription 1)
- SOX4 (SRY-box transcription factor 4)
- PLAT (plasminogen activator, tissue type)
- LRRFIP1 (LRR binding FLII interacting protein 1)
- SH3KBP1 (SH3 domain containing kinase binding protein 1)
- PLAUR (plasminogen activator, urokinase receptor)
- DAPK1 (death associated protein kinase 1)
- TNFSF10 (TNF superfamily member 10)
- POTEF (POTE ankyrin domain family member F)
- MUC16 (mucin 16, cell surface associated)
- SORBS2 (sorbin and SH3 domain containing 2)
- MX1 (MX dynamin like GTPase 1)
- DDX60L (DExD/H-box 60 like)
- OXSR1 (oxidative stress responsive kinase 1)
- C3 (complement C3)
- S100A11 (S100 calcium binding protein A11)
- ADGRF1 (adhesion G protein-coupled receptor F1)
- ATRX (ATRX chromatin remodeler)
- ALCAM (activated leukocyte cell adhesion molecule)
- RPLP1 (ribosomal protein lateral stalk subunit P1)
- DDX60 (DExD/H-box helicase 60)
- IFIT3 (interferon induced protein with tetratricopeptide repeats 3)
- S100A6 (S100 calcium binding protein A6)
- PDE4D (phosphodiesterase 4D)
- MT2A (metallothionein 2A)
- SEMA3A (semaphorin 3A)
- TMOD3 (tropomodulin 3)
- JUP (junction plakoglobin)
- LAMA5 (laminin subunit alpha 5)
- IFIH1 (interferon induced with helicase C domain 1)
- EIF2AK2 (eukaryotic translation initiation factor 2 alpha kinase 2)
- CCND1 (cyclin D1)
- STS (steroid sulfatase)
- VIM (vimentin)
- ACTN4 (actinin alpha 4)
- HDAC9 (histone deacetylase 9)
- BPTF (bromodomain PHD finger transcription factor)
- MYOF (myoferlin)
- HSP90AA1 (heat shock protein 90 alpha family class A member 1)
- FCHSD2 (FCH and double SH3 domains 2)
- BCL2L1 (BCL2 like 1)
- ERC2 (ELKS/RAB6-interacting/CAST family member 2)
- ACTG1 (actin gamma 1)
- IFI44 (interferon induced protein 44)
- NRP1 (neuropilin 1)
- PPDPF (pancreatic progenitor cell differentiation and proliferation factor)
- MELTF (melanotransferrin)
- CASK (calcium/calmodulin dependent serine protein kinase)
- SVIL (supervillin)
- PKM (pyruvate kinase M1/2)
- ANO1 (anoctamin 1)
- S100A10 (S100 calcium binding protein A10)
